Silenced gene: SH3BP4
Species: Homo sapiens
Database: CM4AI KOLF21J CRISPRi Gene Perturbation Atlas, Harmonizome

Up-regulated genes (275):
ABCC10, ACOT1, ADAM12, ADGRF1, ADRB1, AFM, AGRP, AGTRAP, AHNAK2, AICDA, ALDH1A1, ANKLE1, APLNR, APOC4, AQP9, ARSK, ASB8, ASGR2, ASPA, ATP2B3, B3GNT6, B4GALNT2, BEX3, BIN1, BMP5,
C12orf42, C17orf67, C1orf162, C20orf144, C2CD4A, C8orf74, C8orf89, C9orf50, CAPN12, CBX8, CCDC154, CCDC198, CCR7, CD160, CD22, CDK5R2, CELA3B, CELF6, CFAP276, CFAP65, CHCHD4, CIB4, CLDN5, CLDN9, CLEC2A,
CPED1, CPLX3, CRHBP, CRYGD, CSAG1, CSTL1, CT55, CXCR2, CXorf65, DES, DGLUCY, DLD, DNASE2B, DSG3, DTD2, DYTN, EGFL6, ELOVL3, EMP1, ENSA, EPHB3, EQTN, ERAP2, EVPLL, FAM178B,
FAM181B, FAM81B, FGF21, FKBP1C, FOXN4, FOXQ1, FPR2, FRK, FUT6, GALNT5, GDPD3, GGN, GHRHR, GLRA1, GLUL, GNAI3, GNG8, GOLGA5, GOLGA6C, GRM7, GTF2H2, H1-6, H2AZ2, HAS3, HBZ,
HDC, HINT2, HLA-DPA1, HLA-DQA1, HPN, HTR1B, IDO1, IFNE, IGF2, IL12A, IL1A, IL1R2, IL9R, IMPG2, INTS13, IQCM, IRX5, IZUMO1, JHY, KCNC2, KIAA2012, KLK11, KLK4, KRT17, KRT80,
LMNTD1, LOC124902436, LRG1, LRRC25, LSM1, LY6G6C, LY6G6D, MAB21L4, MAP3K19, MARCOL, MKRN3, MS4A4A, MSX1, MYCBP2, MYO18A, MYOM2, NACA, NCBP2L, NCR3, NEUROD1, NEXMIF, NINJ2, NIPSNAP1, NLRC3, NOBOX,
NOC4L, NOL11, NPAP1, NPHS2, NPIPA9, NPLOC4, NR4A3, NRXN3, NT5M, NTSR2, OR13G1, OR56A4, OR5AN1, OR8D1, P2RY13, PARP9, PCDHB1, PCDHGC3, PCLO, PDCD1LG2, PDE1B, PDE6D, PDGFRB, PECAM1, PENK,
PGM5, PIGO, PLCH2, PLVAP, PNMA6F, POM121C, POSTN, POU3F2, PPBP, PPDPFL, PREB, PRMT8, PRR15L, PRRT4, PRSS33, PSD2, PTGR3, PTPN20, PUDP, R3HDML, RAB7B, RAPSN, RCC1L, REC114, RGN,
RIN1, RP1, RPS27L, RTP3, S100G, SASH3, SEC14L3, SH3BP5, SHE, SHOC1, SIGLEC5, SLC17A2, SLC17A3, SLC17A8, SLC22A13, SLC22A7, SLC25A41, SLC2A7, SLC35D3, SLC35G6, SLC52A3, SLC5A1, SLC5A7, SLC61A1, SLC67A1,
SLC7A9, SLC9C2, SLX1B, SMAGP, SMPDL3B, SMYD1, SOSTDC1, SOX6, SPACA9, SPI1, SPRED1, SPTBN5, SULT1A4, SWI5, SYCE2, SYNGR4, SYT4, TAFA4, TAS2R46, TBXA2R, TBXT, TCAIM, TCN1, TFAP2E, THOC1,
THTPA, TICAM1, TIMD4, TMEM178A, TMEM31, TNS4, TOPAZ1, TTBK2, TTLL6, UNKL, USP22, VSIG8, VTA1, WFDC1, WFDC11, XKR3, XPR1, ZAR1, ZGLP1, ZNF285, ZNF319, ZNF354A, ZNF467, ZNF836, ZSCAN4
